# Disease-Associated Fad Genotype Months GSE140286 1

Organism: Mus musculus
Source: Enrichr library RNAseq Automatic GEO Signatures Mouse
Set type: genes differentially expressed between conditions of a GEO RNA-seq study

Up-regulated or higher (250):
A630001G21Rik, Abca9, Adam3, Aif1, Antxr2, Anxa3, Apbb1ip, Apobec1, App, Aqp4, Arhgap9, Asah1, Atp13a4, Axdnd1, Axl, B2m, BC028528, Bcl2a1a, Bcl2a1b, Bcl2a1d, Bnip2, Bst2, Btg1, C1qa, C1qb,
C1qc, C4b, Capg, Capza1, Ccl12, Ccl2, Ccl4, Ccl6, Ccl9, Cd14, Cd200r4, Cd33, Cd37, Cd53, Cd63, Cd68, Cd84, Cd86, Cd8a, Cd9, Cfh, Clec5a, Cmtm3, Cpq, Creg1,
Csf1r, Csf2rb2, Csf3r, Ctsa, Ctsc, Ctsd, Ctsh, Ctsl, Ctss, Ctsz, Cx3cr1, Cxcl10, Cxcl16, Cxcl9, Cyfip1, Cyp4v3, Dennd1c, Dock11, Dpy19l4, Elf4, F11r, F9, Fam111a, Fam167b, Fcgr3,
Fcrl2, Fes, Fgf2, Fgl2, Fgr, Fyb1, Galc, Gas2l3, Gbp2, Gbp6, Gcnt1, Gfap, Gm10384, Gm10443, Gm15500, Gm6548, Golm1, Gpr183, Gpr65, Gpr84, Grn, Gsdmd, Gusb, Gvin1, Gvin3,
H2-D1, H2-Ob, H2-T23, Hacd2, Havcr2, Hcls1, Hexa, Hexb, Hif1a, Hpgd, Ifi204, Ifi209, Ifi211, Ifit2, Ifit3, Ifit3b, Ifitm3, Igf1, Iigp1, Ikzf1, Il1r1, Il1rl2, Il4i1, Inpp5d, Irf7,
Irf8, Irgm1, Itgam, Itgb5, Itpripl2, Klhl6, Lag3, Lair1, Lamp2, Laptm5, Lgals3bp, Lgals9, Lgmn, Lilrb4a, Lox, Lpar5, Lpl, Ly86, Lyz2, Mafb, Man2b1, Mcur1, Mfsd1, Milr1, Mob1a,
Mospd2, Mpeg1, Mrc2, Ms4a6c, Ms4a6d, Msn, Msr1, Mt2, Mx2, Naip2, Naip5, Naip6, Ncf1, Ncf2, Nckap1l, Nedd1, Nek6, Neurl3, Npc2, Nrros, Oas1g, Oasl2, Olfml3, P2ry12, P2ry13,
P3h2, Pctp, Pdcd1, Pde3b, Phf11b, Phf11d, Pik3cg, Plau, Plcd4, Plek, Plxdc2, Pnpla7, Pon3, Pros1, Psen1, Ptpn6, Ptprc, Pyroxd2, Rbm47, Rcbtb2, Rnase4, Rpl10-ps3, Rpl7, Rps4x, Rtp4,
Samsn1, Selenop, Siglecf, Siglech, Slamf9, Slc11a1, Slfn8, Snx5, Socs4, Sp110, Sp140, Srgn, St3gal6, Stard4, Stat1, Sting1, Suclg2, Tapbp, Tbxas1, Tgfbr1, Tgfbr2, Tgif1, Themis2, Thy1, Tifab,
Tlr1, Tlr13, Tmem106a, Tmem176b, Tnpo1, Tor3a, Traf3ip3, Trem2, Trim12a, Trim12c, Trim21, Trim30d, Trim34a, Tspan32, Tuba1c, Tyrobp, Ucp2, Ugt1a7c, Usp18, Vav1, Vmn2r-ps3, Vsir, Xlr, Zc3h12a, Zc3hav1

Down-regulated or lower (250):
Spryd3, Scaf1, Atcay, Plpp7, Zfp365, Spock2, Pitpnm3, Arhgap44, Pik3r2, Rusc1, Sh3bp1, Nlgn2, Evi5l, Cbarp, Map1a, Apc2, Septin6, Tesk1, Amigo1, Rtl6, Flrt1, Nrarp, Adgra1, Trim62, Ncan,
Eps8l3, Mpped1, Brsk1, Sema6b, Zbtb7a, Prrt3, Gnl1, Tnrc18, Gkn3, Ndrg4, Lmtk2, Kifc2, St6galnac6, Ggt7, Glyctk, Nol10, Lama3, Slco1c1, Gabbr1, Dlgap4, Map3k10, Entrep3, Fabp3, Myom3, Ptp4a3,
Apbb1, Diras2, Rnf157, Pappa2, Carmil2, Rai1, Cntnap1, Lrfn1, Cd164l2, Map1lc3a, Pacsin1, Slc25a42, Fbll1, Nyap1, Abhd8, Srcin1, Kcnj4, Insyn1, Kcnip3, Efna3, Abcg4, Abi3bp, Btbd17, Pnma8c, Gnaz,
Rab3ip, Ppp2r5b, Tacc2, Celsr2, Gm21093, Fam219a, Fjx1, Fam81a, Zmiz2, Ndrg3, Ryr1, Neurod6, Mmp17, Sptbn2, Bap1, Ccdc92b, Bok, Tubg2, Zfp13, Fam163b, Taf6, Adap1, Pld3, Grik5, Nova2,
Cacnb1, Agap2, Chga, Tmem121b, Stmn1, Rtl8b, Srrm4, Rtn4r, Tmem8b, Grm3, Ptprs, Pgap4, Usp22, Sarm1, Tmem132a, Atg9a, Sult4a1, CR974586.2, Vegfa, Grin1, Rnf187, Cdc42bpb, Rph3a, Castor2, Ppp1r26,
Dusp8, Clstn1, Kcnn1, Rhbdl1, Ggn, Sst, Ppp2r2b, Nlgn3, Dlc1, Pcnx2, Adcy3, Fbxl19, Tmem38a, Rapgefl1, Prkar1b, Scrn1, Impdh1, Diras1, Dab2ip, Kcnmb4, Ankrd34a, Pip5k1c, Ache, Bex3, Fkbp1b,
Phospho1, Gsk3a, Rtl8c, Caskin1, Jph3, Bcan, Scn2b, Chpf, Syngr3, Prkcz, Rnft2, Slc6a17, Atp13a2, Tlnrd1, Narf, Ube2ql1, Atp6v1g2, Cxxc5, Nat8f3, Zfyve28, Chrna4, Dtnb, Tmem151a, Mast2, Cep170b,
Srrm3, Kifc3, B4galnt1, Mark4, Fbxl16, Lrrc75b, Dohh, Septin5, Tmem40, Lrp3, 6430548M08Rik, Rtn4rl2, Vgf, Fam171a2, Vamp2, Rnf44, Ark2c, Rab11fip4, Dclk2, Syn1, Cdk5r2, Grid1, Rps6kl1, 1700030J22Rik, Ube3b,
Habp4, Tmem151b, Wnt10a, Myl12b, Chrdl1, Dctn1, Bsn, Sstr2, Nrxn2, Rab6b, Epop, Ube2o, Extl1, Kirrel2, Syt12, Hrh3, Nipal3, Lrfn4, Zmat3, Rundc3a, Mn1, Scg2, Prrc2b, Ttbk1, Iqsec2,
Stk32c, Atxn7l3, CR974586.1, Wdr18, Tspan7, Cby3, Lhfpl4, Bex2, Purg, Ppp2r2d, Gde1, Adgrl1, Irgq, Adgrb2, Dlg4, Wnk2, Rita1, Slc22a8, Slc17a7, Dagla, Prkce, Cacnb3, Clstn3, Myo16, Nsmf

Study: GSE140286
